Gene set: GSE135391 RoomTemp-vs-Cold Young Mm BAT
Species: Homo sapiens
Database: Enrichr library Diabetes Perturbations GEO 2022
Study: GSE135391
Set type: genes differentially expressed in disease samples or models against controls
Resource: https://appyters.maayanlab.cloud/#/Gene_Expression_T2D_Signatures

Down-regulated or lower (214):
TRIM66, LANCL3, CHST11, ANO5, HPX, HAL, LAMC2, HSPB1, LMOD2, MB, MAFF, P4HA1, TMEM171, ALKBH2, TNNI2, GOT1, TRIM63, ARHGEF37, GLT1D1, COX6A2, SGK2, COL7A1, DNAH10, DGKG, LYVE1,
GFRA1, PPP1R27, LRRC73, TEAD1, SDC4, LGR6, SLC7A8, PCDH20, MROH8, NEB, MYBPC1, SLC25A34, TMEM140, CHKA, TCAP, PDE4D, DNAJC27, PPP1R3G, BCAT1, IRAK3, SLC7A6, CST7, CHST8, USP13, MPZ,
DUSP8, LIPG, CASQ1, CKM, CST6, POU2F3, MYO18B, SLC2A1, UPP1, CARS2, MTHFD2, B4GALNT2, ESRRB, NR4A3, CEND1, HSP90AA1, FGF21, FAM222A, GADD45G, GEM, PPP1R3A, MAP3K19, IP6K3, TBC1D9, PERM1,
IRF4, ATP2A1, SGPL1, ABCA4, PLK3, APOLD1, FBXO43, CACNA1S, MAK, PLEKHM2, RASEF, ADCY3, SOCS2, HSPA4L, NR4A2, KLHL31, TNNT3, RRAGD, CLDN1, KCNH1, MYBPC2, ARC, MYLK2, NRAP, VDR,
MAFB, RSPH4A, DIO2, KCNC4, HSPA1B, CHRNB3, GPRC5A, MAP7D2, PAPPA, FST, PEG3, RAB20, THBS4, MFSD2A, KLHL38, BAG3, THBS1, TG, PDK4, SIK1, SMPX, CHRNB1, SASH1, HSPB7, ERRFI1,
ABTB2, FAM107A, BEAN1, ACTA1, CILP, JUN, DNMT3L, OBSCN, TPCN2, TTPA, PVALB, CHAC1, CTH, EEF1A2, APOBEC2, CDKN1A, SAV1, SLC20A1, CKMT2, BDH1, ACTN3, CLDN5, SLC39A14, KLHL40, GDF15,
XIRP2, HMOX1, HSPA1A, LRRC30, MYL4, PPARGC1A, CYP4B1, DUSP1, MS4A4A, GAS1, DRD1, ANKRD9, SPHK1, DUSP6, NFIL3, CSRP3, ANKRD33B, ATP1B4, SLC3A2, LAMB3, DDIT4, ATF3, CBLB, RASL10B, DHRS9,
KCNH6, LRRC52, RBP7, ADGRF3, IRS2, TTN, FAM117A, NR4A1, CXCL13, B4GALT5, FOS, MYOZ1, TNNC2, TECTB, CNTFR, EQTN, SLC10A6, PABPC1L, SERPINE1, FKBP5, TTLL7, TMEM82, NNMT, PXDC1, TRDN,
ASB5, GK, SLC7A1, SCO2, HSPH1, MYH1, KCNE4, LVRN, CSRNP1, MYOT, MYH4, PIGR, HSPA8, GLOD5
